CPC002 HA1E 24H-palda-10.0
Homo sapiens, Enrichr library LINCS L1000 Chem Pert

Set type: genes differentially expressed after treatment with a drug or compound
Resource: https://clue.io/

Up-regulated or higher (132):
- ACTL7A (actin like 7A)
- ADCYAP1 (adenylate cyclase activating polypeptide 1)
- ADH5 (alcohol dehydrogenase 5 (class III), chi polypeptide)
- AGO2 (argonaute RISC catalytic component 2)
- ALG8 (ALG8 alpha-1,3-glucosyltransferase)
- ANKRD12 (ankyrin repeat domain 12)
- ANP32A (acidic nuclear phosphoprotein 32 family member A)
- ARHGAP12 (Rho GTPase activating protein 12)
- ARID4B (AT-rich interaction domain 4B)
- ATP1B1 (ATPase Na+/K+ transporting subunit beta 1)
- ATXN10 (ataxin 10)
- BRD3OS (BRD3 opposite strand)
- BSPRY (B-box and SPRY domain containing)
- C5 (complement C5)
- CACNA1G (calcium voltage-gated channel subunit alpha1 G)
- CCDC144A (coiled-coil domain containing 144A)
- CCDC15 (coiled-coil domain containing 15)
- CCL2 (C-C motif chemokine ligand 2)
- CCL25 (C-C motif chemokine ligand 25)
- CD4 (CD4 molecule)
- CD81 (CD81 molecule)
- CDC25C (cell division cycle 25C)
- CDC45 (cell division cycle 45)
- CDH3 (cadherin 3)
- CDHR1 (cadherin related family member 1)
- CEP76 (centrosomal protein 76)
- CFH (complement factor H)
- CGGBP1 (CGG triplet repeat binding protein 1)
- CLN3 (CLN3 lysosomal/endosomal transmembrane protein, battenin)
- CLOCK (clock circadian regulator)
- COL1A1 (collagen type I alpha 1 chain)
- CPD (carboxypeptidase D)
- CTNNAL1 (catenin alpha like 1)
- CYP2E1 (cytochrome P450 family 2 subfamily E member 1)
- DICER1 (dicer 1, ribonuclease III)
- DTL (denticleless E3 ubiquitin protein ligase adapter)
- EDA (ectodysplasin A)
- EIF3A (eukaryotic translation initiation factor 3 subunit A)
- EP300 (EP300 lysine acetyltransferase)
- FAM107A (family with sequence similarity 107 member A)
- FBXO24 (F-box protein 24)
- FLNA (filamin A)
- GAPDH (glyceraldehyde-3-phosphate dehydrogenase)
- GET1 (guided entry of tail-anchored proteins factor 1)
- GLUL (glutamate-ammonia ligase)
- GNL2 (G protein nucleolar 2)
- GRK6 (G protein-coupled receptor kinase 6)
- GTF2H2B (general transcription factor IIH subunit 2B (pseudogene))
- GUF1 (GTP binding elongation factor GUF1)
- HSD17B11 (hydroxysteroid 17-beta dehydrogenase 11)
- HSP90B1 (heat shock protein 90 beta family member 1)
- HSPH1 (heat shock protein family H (Hsp110) member 1)
- IDS (iduronate 2-sulfatase)
- IFNAR1 (interferon alpha and beta receptor subunit 1)
- IGF1R (insulin like growth factor 1 receptor)
- IGHM (immunoglobulin heavy constant mu)
- IGHMBP2 (immunoglobulin mu DNA binding protein 2)
- IKZF1 (IKAROS family zinc finger 1)
- IL15 (interleukin 15)
- IMPG1 (interphotoreceptor matrix proteoglycan 1)
- INO80B (INO80 complex subunit B)
- ITGA10 (integrin subunit alpha 10)
- ITGA2B (integrin subunit alpha 2b)
- KAZN (kazrin, periplakin interacting protein)
- KCNJ12 (potassium inwardly rectifying channel subfamily J member 12)
- KDM4B (lysine demethylase 4B)
- KDM5B (lysine demethylase 5B)
- KLHL26 (kelch like family member 26)
- KLHL27 (kelch like family member 27)
- KRT4 (keratin 4)
- KRT5 (keratin 5)
- LAP3 (leucine aminopeptidase 3)
- LILRB3 (leukocyte immunoglobulin like receptor B3)
- LIN7A (lin-7 cell polarity scaffold A)
- MAP2K2 (mitogen-activated protein kinase kinase 2)
- MAPRE3 (microtubule associated protein RP/EB family member 3)
- MARS1 (methionyl-tRNA synthetase 1)
- MAT2A (methionine adenosyltransferase 2A)
- MEIS3P1 (Meis homeobox 3 pseudogene 1)
- MELK (maternal embryonic leucine zipper kinase)
- MTMR7 (myotubularin related protein 7)
- MVB12B (multivesicular body subunit 12B)
- NBR1 (NBR1 autophagy cargo receptor)
- NCR3 (natural cytotoxicity triggering receptor 3)
- NPM1 (nucleophosmin 1)
- NR0B1 (nuclear receptor subfamily 0 group B member 1)
- NR0B2 (nuclear receptor subfamily 0 group B member 2)
- NR4A2 (nuclear receptor subfamily 4 group A member 2)
- NREP (neuronal regeneration related protein)
- NTRK2 (neurotrophic receptor tyrosine kinase 2)
- OAT (ornithine aminotransferase)
- OSBPL7 (oxysterol binding protein like 7)
- PAH (phenylalanine hydroxylase)
- PAX4 (paired box 4)
- PCNA (proliferating cell nuclear antigen)
- PDGFRA (platelet derived growth factor receptor alpha)
- PHGDH (phosphoglycerate dehydrogenase)
- PLCE1 (phospholipase C epsilon 1)
- PLPBP (pyridoxal phosphate binding protein)
- PLS1 (plastin 1)
- PLXNB2 (plexin B2)
- PPP1R10 (protein phosphatase 1 regulatory subunit 10)
- PRNP (prion protein (Kanno blood group))
- PSMB5 (proteasome 20S subunit beta 5)
- PTK2B (protein tyrosine kinase 2 beta)
- PTMA (prothymosin alpha)
- PTP4A2 (protein tyrosine phosphatase 4A2)
- PURA (purine rich element binding protein A)
- RBKS (ribokinase)
- RFX1 (regulatory factor X1)
- RPA2 (replication protein A2)
- RTN3 (reticulon 3)
- SCCPDH (saccharopine dehydrogenase (putative))
- SLC29A1 (solute carrier family 29 member 1 (Augustine blood group))
- SMC1A (structural maintenance of chromosomes 1A)
- SULT1E1 (sulfotransferase family 1E member 1)
- TANK (TRAF family member associated NFKB activator)
- TAX1BP1 (Tax1 binding protein 1)
- TBC1D1 (TBC1 domain family member 1)
- TG (thyroglobulin)
- TLE4 (TLE family member 4, transcriptional corepressor)
- UBR7 (ubiquitin protein ligase E3 component n-recognin 7)
- UNC93B1 (unc-93B1 regulator of TLR signaling)
- WASHC3 (WASH complex subunit 3)
- ZNF586 (zinc finger protein 586)
- ZNF821 (zinc finger protein 821)
- ZNF83 (zinc finger protein 83)
- ZSCAN5A (zinc finger and SCAN domain containing 5A)
- ZWILCH (zwilch kinetochore protein)
- ZWINT (ZW10 interacting kinetochore protein)
- ZXDB (zinc finger X-linked duplicated B)
- ZXDC (ZXD family zinc finger C)

Down-regulated or lower (140):
ABCD1, ABCE1, ABLIM1, ACADL, ACSBG1, ADAM17, ADCK2, ADCY2, ADM, AKT1, ALG6, ALPL, ANGEL2, AP3D1, APPBP2, ARF1, ARHGAP25, ARHGAP33, ARHGAP35, ARID5B, ARPP19, ASPH, ATP2C1, ATP6V0E1, ATP6V1D,
BABAM2, BAD, BBS4, BCKDHB, BCLAF1, BIRC7, BLCAP, BRD4, C11orf71, CACNB1, CADM4, CALCB, CALR, CAPN10, CASP2, CBFA2T2, CCDC59, CCL18, CCL5, CD7, CD8A, CDH2, CDK2, CDKN2D, CHD7,
CHD8, CHRNA4, CLEC7A, CLN3, CLTCL1, CNOT3, CNOT8, COPE, CRYZ, CSH1, CSTF1, CTRL, CXCR3, CYP2A7, DCTN3, DEPDC5, DHRS7B, DIDO1, DNASE1L1, DOT1L, DPT, DRAP1, DSG2, EGFR, EHMT1,
EIF5A, ERG, ESRRA, EYA2, FDFT1, FGA, FNDC4, FTSJ1, FXR2, GGA1, GH1, GOLGA1, GP2, GRK3, GRM5, GTF2H4, GUCY1A2, GULP1, H4C4, HBB, HCN2, HDLBP, HNRNPU, HROB, HSD17B12,
IFT74, IKBKE, JMJD6, KDELR2, KIFBP, LRRC41, LYRM1, MAPKAPK2, MYDGF, NALF2, NAXD, NFATC4, NFIL3, NIBAN1, NOTCH1, NTRK2, NUP133, OGFRL1, OXCT1, PIGB, POP4, PRCP, PTGER4, PTPN1, PTPN21,
PUM2, RAB27A, RETREG2, RLBP1, RPP38, SATB1, SLC37A4, SLC5A6, ST3GAL5, STAT5B, TIPARP, TJP1, TMED10, TP53BP1, XBP1
